CB-80-CK24_0.01uM
Homo sapiens, Harmonizome dataset NIBR DRUG-seq U2OS MoA Box Gene Expression Profiles

Dose=0.01uM, F1174-1718 (Novartis, 704116)

Link: https://pubchem.ncbi.nlm.nih.gov/compound/704116
Set type: drug perturbation
Association: gene-drug perturbation associations by differential expression of gene following drug perturbation
Measurement: gene expression by RNA-seq

Increased expression (5):
RPS10-NUDT3, MDK, LSM7, PFN1, HAL

Decreased expression (2):
RPL11 PPP2R5D
